Organism: Homo sapiens
Source: Harmonizome dataset NIBR DRUG-seq U2OS MoA Box Gene Expression Profiles
Set type: drug perturbation
Association: gene-drug perturbation associations by differential expression of gene following drug perturbation
Measurement: gene expression by RNA-seq

Increased expression (70):
FAU, ATP5MF, RPLP1, TMEM258, ROMO1, LGALS1, S100A2, POLR2L, NDUFA11, UQCR10, TIMM10, ELOB, PSMB6, RPLP0, RPLP2, RPL36, FOXP1, COX6A1, UBA52, UQCRQ, RPS17, SNU13, MRPL52, RPL35, RPS15,
UBC, PSMB3, RPS10, COX7A2, ANAPC11, LAGE3, MRPL41, PFDN5, NAA38, RPS26, NDUFB11, RPL28, BLVRB, RPL13A, ATP5MC1, RPS15A, COX5B, RNF181, ECI1, RPL30, RPL34, NDUFS7, RPL35A, RPS16, A1BG,
TZMP1, ZNF90, NDUFS6, IFITM3, TRAPPC2L, RPL18A, SSR4, RPS27, GSTO1, JPT1, NDUFS5, RPL19, DMAC1, OST4, RPS5, DNAH10, NDUFB7, RPL27, NME1, TMSB10

Decreased expression (8):
NFKBIA, PURA, COL1A1, LRRC37B, PPP3CA, HNRNPA2B1, SF3B1, RAP1A

Gene list: BE-48-IT75_0.1uM
Dose=0.1uM (Novartis)
